# GSE249404 0 V 1 OXYTOCIN HUMAN

Organism: Homo sapiens
Source: Enrichr library RummaGEO DrugPerturbations 2025
Set type: genes differentially expressed after treatment with a drug or compound
Resource: https://rummageo.com/

Up-regulated or higher (923):
AARS1, ABCA1, ABCC2, ABHD4, ABL2, ABLIM3, ACBD3, ACTMAP, ADAM17, ADCY7, ADCY8, ADM2, ADNP2, ADORA2B, ADPRM, AGO4, AHSA1, AIFM2, AKAP13, AKIRIN1, AKNA, AKR1B1, AKR1C1, AKR1C2, AKR1C3,
ALG2, AMDHD2, AMPD3, ANK2, ANKRD27, ANKRD30B, ANKRD44, ANKRD49, ANXA1, ANXA4, ANXA7, AP3D1, AP5Z1, APBB1IP, APOBEC3G, ARCN1, ARF4, ARFGAP3, ARHGAP10, ARHGAP21, ARHGAP24, ARHGAP29, ARHGAP5, ARHGEF2, ARIH1,
ARL8A, ARMC9, ARMCX5, ARVCF, ASB1, ASF1A, ASNS, ATE1, ATF3, ATF4, ATG101, ATG13, ATG7, ATOSB, ATP6V0D2, ATP6V1G1, ATP9A, ATXN1, ATXN2, AXIN1, B3GNT5, BAIAP2L1, BBC3, BBS12, BCAN,
BCAR1, BCAR3, BCL10, BCL11B, BCL2L1, BCL2L13, BCL2L2, BEX2, BEX4, BFAR, BICD1, BLVRB, BMF, BOD1, BOD1L1, BRD1, BSDC1, BTG1, BTG3, C11orf68, C14orf119, C19orf12, C3orf52, C8orf33, C9orf72,
CABLES1, CACNB1, CALCOCO2, CAMLG, CAMTA2, CARD16, CARS1, CASP7, CCDC112, CCDC149, CCDC68, CCDC9, CCNB1IP1, CCNJL, CCNYL1, CCZ1B, CD55, CD63, CDC42EP1, CDC42EP3, CDK16, CDK7, CDKL1, CDR2, CDR2L,
CDV3, CEBPB, CEBPG, CEP170B, CFAP73, CHAC1, CHFR, CHIC2, CHMP1B, CHORDC1, CLCF1, CLIP1, CLIP2, CLIP4, CLMP, CNBP, CNIH1, COA6, COG5, COLEC11, COPA, COPB1, COPB2, COPG1, COX19,
CPEB2, CPEB4, CPT1A, CREB3L2, CREBRF, CRELD2, CRLS1, CSNK2A2, CTBP2, CTTNBP2NL, CUL4A, CUX1, CXCL2, CXCL8, CYP1B1, CYSTM1, CYTH2, CYTIP, DAAM1, DAB2, DCAF4, DCTN4, DDI2, DDIT3, DDIT4,
DDX10, DDX19B, DDX49, DDX56, DEDD, DEDD2, DENND4A, DENND5A, DENND5B, DENR, DHDDS, DKK1, DLC1, DLGAP3, DLGAP4, DNAAF9, DNAH17, DNAJB1, DNAJB2, DNAJB4, DNAJB9, DNAJC25, DNER, DNPEP, DPH1,
DRAM1, DSCAM, DUS4L, DUSP10, DUSP12, DUSP16, DUSP5, DUSP8, DVL1, DVL2, DYM, DYRK1A, DYRK3, ECPAS, EDC3, EEF2, EEIG1, EGLN2, EHBP1, EIF1, EIF2A, EIF3A, EIF3D, EIF3M, EIF4B,
EIF5, EIF6, ELK4, ELOF1, ENAH, EPAS1, EPB41, EPRS1, EREG, ERN1, ERRFI1, ESRP1, ETS1, EXOC5, EXPH5, EZH1, F2RL1, FAM114A1, FAM135A, FBXO27, FBXO31, FBXO32, FEM1B, FERMT2, FGF13,
FHDC1, FKBP4, FLYWCH1, FMNL2, FNBP1L, FNIP1, FNTA, FOSL1, FOXA3, FOXO3, FRA10AC1, FRMD6, FRS2, FTH1, FXR1, G3BP2, GAB2, GAREM1, GAREM2, GARRE1, GARS1, GART, GASK1B, GATAD1, GCC1,
GCLC, GCNT2, GDF15, GDI1, GDNF, GFPT1, GGNBP2, GHITM, GK, GMEB2, GMNN, GMPPA, GNA13, GNL3, GNPDA1, GOLGA2, GOLGA3, GOLGA4, GOLGA8B, GOLPH3, GOLT1A, GORASP2, GOSR2, GPANK1, GPATCH3,
GPBP1L1, GPCPD1, GPRASP1, GPSM1, GRB10, GREM1, GRIPAP1, GRPEL2, GSE1, GSTZ1, GTF2H1, GTF3C3, GTPBP2, GULP1, HAS2, HAX1, HBP1, HDAC5, HDAC9, HDLBP, HECTD1, HERPUD1, HID1, HINT3, HIVEP1,
HKDC1, HMBOX1, HMOX1, HNRNPA1, HNRNPDL, HPS4, HRK, HSF1, HSPA1A, HSPA1B, HSPA5, HSPA8, HSPA9, HSPBAP1, HSPD1, HSPH1, IARS1, IBTK, IER3, IER3IP1, IER5, IFRD1, IFRD2, IGF2BP2, IGFBP1,
IGFN1, IKZF5, IL24, IL31RA, IL36B, IL36RN, IL6, INHBA, INO80D, IPO11, IRAK2, IRF9, ITCH, ITSN2, JMJD4, JMY, JOSD1, JUN, KANSL2, KARS1, KCMF1, KCNK17, KCTD15, KCTD9, KDM2A,
KDM5C, KDM6A, KIAA0319, KIAA0753, KIF3C, KLC1, KLF10, KLF11, KLF13, KLF4, KLF6, KLF7, KLHDC2, KLHDC3, KLHL18, KLHL21, KLHL24, KLHL29, KPNA7, KRT8, KRT80, KRTCAP2, KYNU, LARP6, LGALS3,
LHFPL2, LIMA1, LMO4, LMOD1, LOC102724428, LONP1, LONRF1, LPAR1, LRRC37B, LRRC42, LRRC49, LRRC59, LRRFIP1, LTAP1, LURAP1L, LYSMD3, LYST, LZTFL1, MACO1, MAFF, MAFG, MAFK, MAGED2, MAGOHB, MAK16,
MANF, MAP1LC3B, MAP1S, MAP3K10, MAP3K2, MAP4K4, MAP4K5, MAP7D1, MAPK12, MAPK6, MARCKS, MARF1, MARS1, MARVELD2, MAX, MCEE, MDM4, MED10, MED8, METAP2, METTL16, METTL21A, MEX3C, MFN1, MICAL1,
MICALL1, MID1IP1, MISP, MKNK2, MLH1, MLPH, MOK, MOSPD1, MPHOSPH10, MPST, MRAS, MSANTD3, MSL1, MSL2, MSL3B, MSTO1, MTA1, MTHFD2, MTMR2, MTPAP, MTSS2, MTURN, MXD1, MYC, MYDGF,
MYRIP, N4BP2, N4BP3, NAA11, NAA25, NAT9, NBPF8, NBR1, NCOA3, NDEL1, NDRG4, NDUFS2, NEDD4, NEURL3, NFE2L1, NFIL3, NFKBIA, NFKBIL1, NFX1, NGF, NGRN, NHSL3, NIBAN1, NIBAN2, NINJ2,
NIT1, NMD3, NME6, NOB1, NOLC1, NOP53, NPC1, NPRL3, NR1D1, NR1D2, NR1H2, NRBF2, NRBP1, NRG1, NSMAF, NSUN5, NT5C2, NTN4, NUMBL, OARD1, OCIAD2, OGFR, OGT, OLAH, OPTN,
OSBPL2, OSER1, OSGIN1, OSGIN2, OSTC, OTUB2, OTUD5, OTUD7B, PABPC1L, PAK4, PAX6, PBX2, PCGF1, PCK2, PDS5A, PEA15, PELO, PFDN2, PGM2L1, PGM3, PGPEP1, PHF3, PHGDH, PHLDA1, PHLDA3,
PHLDB2, PI4K2A, PIM3, PIP4K2A, PITPNM2, PLA2G4C, PLD6, PLEKHA4, PLEKHB2, PLEKHF2, PLEKHM1, PLEKHM2, PLIN2, PLK2, PLPP5, PLPP6, PLXNA3, PMM2, PNRC1, POLL, POLR2D, POLR3C, POLR3D, POLR3E, PPAN-P2RY11,
PPARG, PPIB, PPIF, PPP1CB, PPP1R11, PPP1R15A, PPP1R15B, PPP1R18, PPP1R35, PPP1R37, PPP2R2A, PPP4R3B, PRDM11, PRELID3A, PRELID3B, PRG2, PRKAG2, PRKCD, PSAT1, PSG4, PSG9, PSMB7, PSMD8, PTHLH, PTK2,
PTPDC1, PTPN12, PTPN9, PTPRH, PTRH1, PTRH2, PWWP2B, PWWP3A, PXDC1, PYCR1, PYGO1, RAB18, RAB22A, RAB27B, RAB29, RAB3IL1, RAB9A, RABGGTB, RAD23A, RAD23B, RAP1GAP2, RASAL2, RASEF, RASGRF2, RASSF1,
RB1CC1, RBAK-RBAKDN, RBCK1, RCHY1, RELA, REPS1, RERG, RESF1, REXO2, RFFL, RHEBL1, RHOB, RICTOR, RIN3, RIOK3, RIPK2, RIPOR1, RLIM, RNASEH1, RND3, RNF14, RNF181, RNF185, RNF19B, RNF214,
RNF4, RNF6, RPL18A, RPL22L1, RPS6KC1, RRAGC, RRP12, RSL24D1, RSPRY1, RTCA, RTN4, RUSF1, RXRB, SACK1G, SANBR, SAP30BP, SARS1, SAT2, SBNO2, SDAD1, SDCBP, SEC11C, SEC13, SEC22B, SEC23A,
SEC24C, SEC24D, SEC31A, SELENOS, SEPHS2, SERF2, SERP1, SERPINE2, SESN2, SETD7, SF3B2, SH3GLB1, SH3KBP1, SH3RF1, SH3RF2, SHH, SHISA4, SHMT2, SIAH1, SIAH2, SIN3B, SIPA1L2, SKIC3, SKIL, SLC17A9,
SLC1A5, SLC22A15, SLC22A3, SLC25A37, SLC30A1, SLC33A1, SLC35D2, SLC38A1, SLC39A7, SLC3A2, SLC66A1, SLC6A20, SLC6A9, SLC7A11, SLFN5, SMCR8, SMIM29, SMOX, SMURF1, SMYD5, SND1, SNX8, SNX9, SOCS6, SOD2,
SOWAHC, SP100, SPAG9, SPATS2L, SPIRE1, SPRY2, SPRYD3, SQSTM1, SRC, SRGAP1, SRP19, SRP54, SRP68, SRP72, SRXN1, ST13, STAG2, STAM, STAT6, STK10, STX12, STX3, STYXL1, SUN3, SUPT5H,
SUPT7L, SUPV3L1, SYF2, SYMPK, TAB2, TAB3, TACC2, TACO1, TAF13, TALDO1, TARS2, TBC1D15, TBC1D20, TBC1D22B, TCEA1, TDP2, TES, TET3, TFB2M, TFE3, TGIF1, THAP5, THOC5, THRA, THSD1,
TIMM44, TIMM9, TIPARP, TLE1, TLK1, TLK2, TM4SF19, TMBIM1, TMEM156, TMEM167B, TMEM40, TMEM65, TOB2, TOM1L1, TOP1, TOX, TP53BP2, TPD52L2, TPM4, TPRA1, TRAF1, TRAF3IP2, TRIB1, TRIB3, TRIM11,
TRIM16, TRIM25, TRIM65, TRIML2, TRIP10, TRIP6, TRMT61A, TRMU, TRPM7, TSC22D2, TSPAN11, TSSC4, TTC33, TVP23B, TWNK, TXNDC11, TXNIP, TXNL1, TXNRD1, UAP1L1, UBALD2, UBAP1, UBC, UBE2B, UBE2D1,
UBE2H, UBE2J1, UBE2Q2, UCHL1, UFM1, UGDH, UIMC1, ULK1, UPP1, USP17L2, USP53, UTP25, UTP6, VAT1, VCPIP1, VDAC2, VEGFA, VIM, VPS37B, VSIG2, WARS1, WASHC2C, WBP2, WDR19, WDR25,
WDR41, WDR43, WDR45, WDR74, WDR81, WHRN, WIPI1, WIZ, WTAP, WWC1, XBP1, XIAP, XPC, XPOT, YIPF2, YKT6, YPEL2, YPEL5, YRDC, YTHDF2, YWHAG, ZBTB10, ZBTB21, ZBTB43, ZBTB5,
ZBTB7B, ZBTB8A, ZCCHC3, ZCCHC8, ZDHHC18, ZEB2, ZFAND1, ZFAND2A, ZFAND3, ZFAND5, ZFP36, ZFP36L1, ZFP36L2, ZFR, ZMIZ1, ZMYND8, ZNF134, ZNF140, ZNF189, ZNF202, ZNF217, ZNF229, ZNF263, ZNF317, ZNF354A,
ZNF37A, ZNF391, ZNF426, ZNF484, ZNF507, ZNF532, ZNF558, ZNF581, ZNF600, ZNF616, ZNF697, ZNF7, ZNF71, ZNF721, ZNF777, ZNF805, ZNF841, ZNFX1, ZNRD2, ZPR1, ZSCAN29, ZSWIM4, ZXDB

Down-regulated or lower (759):
AASS, ABCA2, ABCB1, ABCC1, ABHD12, ABHD2, ABI3BP, ACAP3, ACBD7, ACER3, ACSL3, ACTN4, ACVR1C, ADAM10, ADAM22, ADAM9, ADAMTS15, ADAMTS3, ADAMTSL4, ADCY6, ADD3, ADGRF5, ADGRL2, AGRN, AIF1L,
AK4, AKAP5, ALG6, ALG8, ALPK2, AMOTL2, AMY2B, ANAPC16, ANGPTL8, ANKFY1, ANTXR1, AP1S3, APLP2, APMAP, APP, ARHGAP23, ARHGAP9, ARHGEF26, ARL6, ARL6IP1, ARLN, ARMH4, ARPC5, ARSK, ASB9,
ASF1B, ATAD2, ATAD5, ATOX1, ATP10D, ATP13A1, ATP13A2, ATP1A4, ATP1B1, ATP2A2, ATP2B1, ATP5MC3, ATP5MJ, ATP6V0A1, ATP6V0E2, ATP8B1, ATRN, AURKB, AXL, B4GAT1, BCAM, BDNF, BMPR2, BNIP3, BPNT1,
BPNT2, BRI3BP, BRIP1, BRK1, BRMS1L, BSG, C17orf58, C1D, C2orf92, C4orf46, C5orf15, C6orf120, C6orf89, CABIN1, CACHD1, CADM1, CADM4, CALD1, CALM3, CALR, CARHSP1, CAVIN1, CBX1, CBX5, CCDC126,
CCDC134, CCDC198, CCDC47, CCDC63, CCL2, CCN2, CCND1, CCND3, CCNF, CD109, CD24, CD46, CD47, CD59, CD83, CDC50A, CDCA3, CDH2, CDH24, CDKN2C, CDON, CELSR2, CEMIP2, CENPN, CENPX,
CEP192, CEP78, CEP97, CFH, CGGBP1, CHRNA5, CHST10, CHST11, CHST12, CHST6, CHST9, CKB, CKLF, CLCC1, CLCN2, CLDN2, CLN6, CLSPN, CLSTN1, CLU, CMBL, CMIP, CMTM4, CNN2, CNNM3,
CNTNAP1, CNTNAP3, CNTNAP3B, COA1, COL13A1, COL18A1, COL1A2, COL21A1, COL3A1, COL4A1, COL4A2, COL5A2, COL6A1, CORO1A, COTL1, COXFA4L3, CP, CPA4, CPOX, CRH, CRIM1, CSPG5, CTDSPL, CTSC, CTSV,
CYB5A, CYP2U1, CYYR1, DAG1, DBI, DCXR, DGCR2, DHCR24, DHCR7, DHFR, DHTKD1, DIPK2A, DMTN, DNA2, DNAJC9, DNMBP, DNMT1, DOCK5, DOP1A, DPY19L1, DPYSL3, DSC3, DSG2, DUT, E2F1,
ECE1, EDIL3, EEF2K, EEIG2, EFNB1, EFNB2, EGLN1, EI24, EIF4EBP2, ELOVL2, EMC1, EMC10, EMILIN3, EMP2, ENC1, ENDOD1, EOGT, EPHA2, EPHA8, EPHX1, ERBB2, ERCC2, ERCC6, ERCC6L2, ERGIC1,
ERMP1, ERO1A, ESCO2, ESYT2, ETV1, EXO1, EXT2, EXTL3, FADS2, FAM111A, FAM111B, FAM162A, FAM234B, FAM8A1, FANCB, FANCI, FANCL, FANCM, FASN, FAT1, FBXL18, FBXO5, FGB, FGFR4, FGG,
FITM2, FLVCR1, FMN2, FN1, FRAS1, FRMD4A, FSTL1, FXYD2, FZD6, FZD9, GALC, GALNT10, GALNT14, GALNT2, GBP1, GBP2, GCA, GCHFR, GDE1, GDF11, GEN1, GFRA1, GGCX, GGT7, GLCCI1,
GLCE, GLDC, GLG1, GLI2, GLIPR1, GLYAT, GM2A, GMNN, GNPDA1, GNS, GOLIM4, GOLM1, GPATCH11, GPD2, GPHN, GPR137C, GPR155, GPRC5A, GPRC5B, GRB14, GSTK1, GSTM3, GSTT2B, GTF2E1, H2AZ1,
H2AZ2, HACD2, HAS3, HAUS5, HAVCR1, HBEGF, HELLS, HEXIM1, HFE, HGSNAT, HIF1AN, HMBS, HMCN1, HMGCR, HMGCS1, HMGN5, HNRNPUL2, HOMER1, HOMER2, HPCA, HPCAL4, HPSE, HS3ST1, HS6ST1, HSPA14,
HSPA2, HSPG2, HTRA1, HYCC2, IAPP, ICAM1, IDI1, IFITM2, IFNAR2, IGFBP4, IGFBP5, IGFBP7, IGSF10, IGSF3, IL13RA1, IL17RB, IL6ST, INSIG1, INSIG2, ITGA1, ITGA4, ITGA6, ITGAE, ITGAV, ITGB1,
ITGB4, ITGB6, ITM2B, ITM2C, ITPR1, JAG1, JUP, KCNJ16, KCNMA1, KCTD17, KCTD3, KIAA1549L, KIF15, KIF20A, KIF4A, KIRREL1, KIRREL2, KNL1, LAMA5, LAMB1, LAMC1, LAMP2, LAPTM4B, LBR, LDHA,
LDLR, LEPROTL1, LGALS3BP, LGMN, LIF, LIMD1, LMBR1, LMBRD2, LMNB1, LMTK2, LNPEP, LNPK, LOXL2, LPCAT3, LRCH4, LRIG1, LRP11, LRP5, LRPAP1, LRRC20, LRRC45, LRRC8B, MAN1A2, MANEA, MARCKSL1,
MARS2, MATCAP1, MBOAT2, MBOAT7, MCAM, MCM3, MCM4, MCM5, MCM6, MCUR1, MEGF8, METTL25, MFAP1, MGAT4A, MICOS10, MICOS10-NBL1, MINPP1, MKI67, MMD, MMP15, MMP17, MPRIP, MRC2, MRPL35, MSMO1,
MT2A, MTCL1, MVK, MYCBP2, MYL9, MYO6, NAGA, NAPEPLD, NAT14, NCAPD2, NCAPD3, NDC1, NDFIP2, NDUFA2, NDUFB2, NDUFB3, NDUFV2, NECTIN3, NEDD9, NEGR1, NHEJ1, NHERF1, NID1, NLGN2, NME4,
NNT, NOG, NOP9, NOTCH2, NPNT, NPTN, NPTX1, NR2F1, NR2F2, NREP, NRP1, NRP2, NRXN3, NSF, NTN1, NUP210, OAS1, OTULINL, OXTR, P3H2, P4HA1, P4HA2, PADI2, PADI3, PAPSS1,
PAQR4, PARD6G, PARP1, PARVA, PBXIP1, PCDHB10, PCDHB5, PCDHB6, PCDHB8, PCDHGB4, PCYOX1, PDE3B, PDK3, PDLIM7, PDPK1, PDZD2, PEG10, PFKFB3, PFKFB4, PGAM4, PGK1, PGRMC1, PHF6, PHTF2, PIAS2,
PIF1, PIGK, PIGM, PIK3R1, PIK3R3, PITPNC1, PKP4, PLAU, PLBD1, PLBD2, PLCB4, PLCE1, PLCXD1, PLEKHH1, PLK1, PLOD1, PLOD2, PLPPR2, PLS1, PNPLA6, POFUT1, POGLUT1, POLA1, POLD1, POLH,
POLK, POLR1A, POLR2A, POLR2E, POLR2L, PON2, PON3, PPFIA4, PPM1L, PPME1, PPP3CA, PRDX3, PRELID2, PRKACB, PRKCA, PRKCSH, PRMT7, PROS1, PRPF38A, PRPS2, PRSS23, PRXL2A, PRXL2B, PTGFRN, PTK7,
PTMA, PTPN14, PTPRA, PTPRK, PTTG1IP, PXMP4, QSOX1, RAB20, RAB33B, RAB3A, RAB3B, RAB6B, RABIF, RAD51AP1, RALGAPA2, RASSF2, RBBP4, RBPJ, RBX1, RDH11, REEP3, REEP6, RELN, RFC2, RFC5,
RGS12, RGS5, RIMKLA, RNASEH2C, RNASEL, RNASET2, RNF145, RNF182, RNPC3, RPN2, RRM2, RTTN, SC5D, SCAP, SCARB1, SCD, SCD5, SCG2, SCGB1D1, SCML1, SCN9A, SDC1, SDC2, SDC3, SEC11A,
SEC14L3, SELENON, SEMA3A, SEMA3C, SEMA4B, SEPTIN6, SERGEF, SERPINA3, SERPINA5, SERPINE1, SFRP1, SFRP2, SGO2, SH3D19, SHMT1, SHPK, SIDT2, SIGMAR1, SIVA1, SKIDA1, SLC12A2, SLC16A2, SLC1A1, SLC20A2, SLC25A1,
SLC25A23, SLC25A4, SLC26A2, SLC35F5, SLC39A10, SLC39A8, SLC44A2, SLC4A4, SLC5A3, SLC5A6, SLC7A6, SLC9A7, SLFN12, SLFNL1, SLIT3, SLITRK5, SMAP2, SMIM7, SMYD3, SNAPIN, SNRPD3, SNTB2, SNX7, SORT1, SP8,
SPARC, SPC25, SPCS3, SPG7, SPPL2A, SPTSSA, SRCAP, SRF, SRPX, STIMATE, STK39, STOX1, SUN2, SYDE1, SYNPO2, TAF8, TAGLN, TAGLN2, TAOK2, TAPBP, TBC1D24, TCAF2, TCF19, TECR, TENM2,
TEX15, TFRC, TGFBI, TGOLN2, THBS1, THBS2, THEM6, THSD4, TICRR, TIMP1, TIMP2, TIPE1, TK1, TM7SF2, TM7SF3, TMEM106B, TMEM106C, TMEM109, TMEM123, TMEM178B, TMEM237, TMEM245, TMEM39B, TMEM63B, TMEM64,
TMEM97, TMEM9B, TMOD3, TMSB4X, TMTC2, TMTC3, TMTC4, TMX1, TOP2A, TOR1AIP1, TPGS2, TPI1, TPM1, TRAM2, TRERF1, TRIM9, TSEN34, TSPAN14, TSPAN2, TTC21B, TTF2, TTLL3, TUBB4B, TUBGCP4, TWSG1,
TXNDC16, TXNDC17, TYMS, UBQLN2, UGGT1, UHRF1, UNC119, UNG, UPK1B, USB1, UXT, VAMP1, VASH1, VCAN, VCL, VKORC1, VPS26B, WDFY2, WDR76, WDR91, WLS, WWTR1, XXYLT1, XYLT2, ZBED2,
ZDHHC13, ZDHHC20, ZDHHC23, ZMAT3, ZNF431, ZNF488, ZNF511, ZNF540, ZWINT

Study: GSE249404
